Tranilast-300 mg/kg in CMC-Rat-Liver-5d
Rattus norvegicus, Enrichr library DrugMatrix

Set type: genes differentially expressed in rat or human cells and tissues after a compound
Resource: https://ntp.niehs.nih.gov/drugmatrix/

Up-regulated or higher (291):
Pkp2, Psma4, Pgam1, Abcb11, Trappc1, Eif3g, Rcl1, Csad, Mgat3, Slc37a4, Phb2, Kti12, Dnase1l3, Hdip1, Itih4, Sqor, Pigr, Rrbp1, Pfdn1, Fkbp5, Dhtkd1, Polg2, Hmox1, Foxa2, Lyve1,
Ephx1, Avpr1a, Nsun2, Lamp1, Selenop, Retreg1, Aspg, Reln, Slc16a1, Eif5, Snx3, Cisd1, Ppp2r1b, Hprt1, Nrep, Npc2, Hsd17b2, Dlc1, Col6a1, Nrbp2, Pnp, Enc1, Ahcy, Rmnd5a, Rbbp7,
Tst, Il6st, Nudt21, Glyatl2, Vegfa, Hnrnpk, Rapgef4, Mrps31, Spcs3, Acox2, Snx5, RGD1564906, Myo1b, Clu, Gstt3, Cyp2c22, Srsf5, Ciapin1, Masp1, RGD1565889, Sumo3, Cdo1, Pah, Minpp1, Cdkn1a,
Baat, Atp6ap2, Nit1, Slc10a1, Tp53i13, Ncln, Mtch2, Hadh, Lsr, Sar1b, Glod5, Upb1, Grhpr, Mphosph8, Marchf6, F5, Tmed10, Plec, Mrps5, Tpt1, Bnip3l, Rbp1, Serping1, Slc6a13, HSD3B,
Ugdh, Pcbp1, Dgat2, Itih3, Ammecr1l, Csde1, Pdk4, Cstb, Nlgn2, Slc38a4, Cyp1a2, Slco1a1, Sparc, Pnpla2, Tmem176a, Txnip, Hao2, Decr1, Cp, C1qbp, Akr7a3, Cops9, Pck1, Ndufb11, Akr1d1,
Fcna, Gspt1, Fmo1, Dhrs1, Arl8b, Vdac3, Vdac2, Scn4a, Acadm, Etf1, Rraga, Fetub, Rab29, Nr1i2, Hmga2, Coa5, Lurap1l, Zfp598, Nedd4, Mpp1, Cltc, Apcs, Anpep, Gpat4, Kat2b,
Apoc1, Junb, Rps3a, Stat3, G3bp2, Atp5f1c, Net1, Tacr1, Stmp1, Cavin3, Akr1c14, Hpn, Wdr83os, Ndufa3, Orm1, Cyp7a1, Adora3, Pkdcc, Cpn1, Fgb, Glul, Enpp2, Il6r, Usp38, Mat1a,
Pdk2, Pxmp4, Jade1, Zfp36l1, Emc3, Aldh6a1, Mrfap1, Pbld1, Prkar2a, Cpb2, Txn1, Atp1b1, Hibadh, Nob1, Gne, Ctsl, Eef1b2, RGD1561181, Acsl4, Serpind1, Fabp7, Fmo5, Pcsk6, Fbxo9, Mtarc2,
Pdlim1, Ethe1, Fcf1, Klkb1, UGT1A6, Cpne3, Rdh16, Xylb, Prkd3, Slc40a1, Sds, Mrps12, Gsta2, Aifm1, Serpina3n, Pts, Slc2a2, Pfkfb1, Ivns1abp, Acaa2, Rnase4, Cyp51, Wbp2, Gadd45a, Apoa5,
Cldn3, Sptbn1, Gdf15, A2m, Cyp2c6, Klf9, Tat, Ndufa5, Atp6v1c1, Fndc3b, Cdc50a, Slc38a3, Eif2s1, Fmo3, Nudt4, C13h1orf115, Uso1, Cpt1a, Gc, Rab11a, Pabir1, Ca3, Atp5mc3, Alb, C4bpa,
Mmp2, Degs1, Tomm22, Myadm, Urah, Grn, Pttg1ip, Sec11a, Bzw1, Cyp3a18, Slc27a2, Zeb1, Gnb1, Cd302, Tns1, Scp2, Adamtsl4, Banf1, Dsp, Acox1, Aox1, Ece1, Abhd14b, Slc17a5, LOC120102456,
Lrp1, Rai14, Acat1, Usp7, Hrg, Cxcl1, Smim14, C17h6orf62-ps1, Popdc2, Vmp1, Pigu, Sc5d, Nherf1, Prph, Ube2b, Pecr

Down-regulated or lower (309):
Acly, Acsl1, Acsl3, Acy1, Adipor2, Adtrp, Akr1a1, Alad, Aldh3a2, Ankrd13c, Apoa1, Apoa2, Apoe, Arap1, Arhgef19, Asgr1, Atf3, Atp5f1d, Atp5mc1, Atp5mf, Atp5pb, Atp5po, Atp6v1f, Azgp1, Bckdhb,
Bkgd, C1s, C5l1, Ca5a, Cacybp, Calm3, Cand1, Carhsp1, Ccdc167, Ces1e, Cfi, Chka, Clec4f, Clns1a, Comt, Cope, Cox5a, Cox7b, Cpq, Creld2, Crem, Csrp1, Cth, Ctsf, Cxcl12,
Cyp2a2, Cyp2c11, Cyp2e1, Cyp2f4, Cyp3a23-3a1, Cyp3a9, Dcxr, Ddc, Depp1, Diaph1, Dnaaf9, Dpagt1, Dstn, Dynll2, Ebpl, Echdc2, Eci3, Ehhadh, Enpep, Enpp3, Epcam, Erp29, F10, Faap24, Fabp1,
Fads1, Fahd2a, Fam111a, Fasn, Fbp1, Fkbp11, Fth1, G0s2, G6pc1, Gamt, Gchfr, Gck, Gclc, Gjb1, Gls2, Gnmt, Gnpnat1, Gstm1, Gsta3, Havcr1, Hikeshi, Hmgcr, Hmgn1, Hnrnpm, Hp, Hsd17b10,
Hsd17b6, Hsd3b7, Hspa5, Hspa8, Hspb8, Hspe1, Ibsp, Ifrd1, Insig2, Ip6k1, Isca2, Jchain, Kctd6, Kdelr1, Kdelr2, Khk, Klf6, Kynu, Lactb2, Lage3, Lamp2, Lamtor2, Lcat, Ldha, Ldhal1,
Lipc, Lman1, LOC100125365, LOC685548, Mal2, Manf, Maob, Map2k5, Mbl1, Mdh2, Mgmt, Mgst1, Mif, Mogs, Mpc1, Mpst, Mrpl27, Mrpl28, Mrps23, Msmo1, Msrb1, Mst1, Mvd, Mxd4, Ndel1,
Ndfip1, Ndufb10, Ndufb5, Ndufb8, Ndufs2, Ndufv2, Nedd4l, Nedd8, Nfe2l2, Nit2, Nme2, Nnt, Nr1h3, Nr1h4, Nudt7, Oaf, Osgin1, P4hb, Papss2, Pdcd6ip, Pdia3, Pdia4, Pemt, Pfdn5, Pgk1,
Pgls, Pgrmc1, Pgrmc2, Phlda3, Pklr, Pmvk, Pnrc1, Pon1, Ppa1, Ppp1r3c, Prdx1, Prdx2, Prdx4, Prodh1, Prodh2, Psma2, Psma5, Psmb4, Psmd6, Rab38, Rack1, Raly, Ran, Ranbp1, Rarres2,
Rb1, Rbis, Rcbtb2, Rdh7, Reep6, Retsat, RGD1565157, Rida, Rmi1, Rnaset2, Rpl10, Rpl10a, Rpl12, Rpl23, Rpl29, Rpl32, Rpl35a, Rpl6, Rps10, Rps11, Rps15, Rps17, Rps19, Rps20, Rps5,
Rps6, Rps8, Rpsa, Sccpdh, Sdf2l1, Sdf4, Sdhb, Sec11c, Sephs2, Septin9, Serp1, Serpina10, Serpina11, Serpina3c, Serpina3m, Shfl, Shmt2, Sigmar1, Slc19a2, Slc22a1, Slc22a7, Slc25a20, Slc46a1, Smad5, Snrnp25,
Snrpel1, Sod1, Spp2, Srd5a1, Ssna1, Stac3, Stard10, Stbd1, Stmn1, Sts, Stt3b, Sub1, Suclg1, Sult1a1, SULT1C1, Sult1e1, Sult2a1, Swi5, Tagln2, Tardbp, Tbca, Tcp1, Tfg, Tfrc, Tgoln2,
Thap3, Timm23, Timm8a1, Tlnrd1, Tmbim6, Tmed2, Tmed9, Tmem135, Tmem150a, Tmem205, Tmem50a, Tmem97, Tmpo, Tob2, Tsc22d1, Tsku, Tspan31, Ttc13, Tuba1b, Tubb4b, Tubb5, Ubqln1, Ugp2, Ugt2b15, Uqcrh,
Urod, Use1, Vkorc1, Vtn, Xpc, Xpo7, Ybx3, Znrf1
